PCGF6 KD MOUSE GSE56126 CREEDSID GENE 1340
Mus musculus, Enrichr library TF Perturbations Followed by Expression

Study: GSE56126
Set type: genes differentially expressed after knockdown, knockout, mutation or overexpression of the named gene
Resource: http://www.ncbi.nlm.nih.gov/geo/

Up-regulated or higher (299):
Acat1, Accsl, Adad1, Adad2, Adamts1, Adgrg1, Adgrg2, Afap1, Ahnak2, Alpk3, Antxr2, Anxa3, Aoc1, Ap3b2, Arfgef1, Arhgap20, Arhgdib, Arsb, Bbof1, Bin2, Bmp8b, Boll, Cadps2, Calb2, Casp7,
Casp8, Catsperz, Cav2, Ccdc122, Ccl3, Ccl8, Cd109, Cd34, Cd38, Cdc50b, Clca1, Clu, Cnga4, Cnksr2, Cnppd1, Cpe, Cpeb1, Cpm, Cpne5, Cpsf4l, Crct1, Cryl1, Ctsc, Cpn1, Cyp2r1,
Dazl, Ddah1, Ddit3, Ddx25, Ddx4, Ddx43, Ddx60, Dgat2, Dmgdh, Dmrt1, Dnajc3, Dok5, Dsc2, Dusp9, Egfl6, Eid1, Elf1, Elovl4, Ereg, Ets2, Fam111a, Fam120c, Fam174b, Fam221a, Fkbp6,
Flnc, Fry, FUT10, Gabra4, Gabre, Gal, Gatm, Gbp2, Gbp3, Gbp4, Gbp7, Gca, Gdpd1, Glis3, Glrb, Glrx, Gmnc, Golim4, Gpa33, Gpat2, Gpnmb, Gprc5a, Gpx2, Gpx6, Gstm3,
Gstm5, Gstz1, Hal, Hey2, Hmga2, Hmgn3, Hormad2, Hpse2, Hsf5, Hspa1b, Hspa4l, Htr1b, Htr2a, HTR5BP, Ica1, Ifih1, Igf2r, Igfbp4, Igsf21, Iho1, Il13ra1, Il1rl1, Il24, Il5, Irgm1,
Itpripl2, Kirrel1, Kit, Klhl22, Klk10, Krcc1, Krt18, Krt19, Krt8, Krtdap, Lacc1, Lamc2, Lce1c, Ldoc1, Letmd1, Lipa, Liph, Ly75, M1ap, Mab21l1, Mael, Mageb4, Map3k8, Masp1, Med12l,
Mei1, Mfsd1, Mfsd2a, Mlf1, Mmp13, Mmp3, Mns1, Mogat2, Morc4, Mov10l1, Mras, Neto2, Niban1, Nipal2, Npnt, Nrk, Nrp1, Nucb2, Nudt10, Nxf2, Nxf3, Nxt2, Obi1, Ogn, P4ha2,
Parp12, Pcdh11x, Pcdh7, Pcdh9, Pcsk1, Pdk4, Pex2, Pglyrp1, Piwil2, Pla2g4a, Plagl1, Plaur, Plbd1, Plet1, Plin2, Pls1, Pogk, Popdc3, Pou2f3, Pramel13, Prg4, Prkg1, Prxl2a, Psd4, Pus7l,
Pvr, Rab11fip5, Rarres1, Rasd2, Rasef, Rassf5, Rbbp6, Rbm44, Rec114, Rgs2, Ripk3, Rmdn1, Rnf148, Rnf157, Rnf17, Rnf213, Rnf217, SAA3P, Scgn, Scml2, Scnn1a, Sdr39u1, Sel1l, Sema3c, Serpinb5,
Serpinb8, Serpinh1, Sgms2, Sgpp1, Slc16a7, Slc18a1, Slc25a24, Slc25a31, Slc30a2, Slc4a5, Slc7a11, Slco2a1, Slit2, Smarca2, Snca, Snx29, Snx7, Sohlh2, Sp110, St8sia6, Stambpl1, Sting1, Stk31, Stxbp5, Susd1,
Syce1, Sycp1, Sycp2, Sycp3, T, Tacr2, Tacstd2, Taf7l, Taf9b, Tanc2, Tbx3, TCAM1P, Tcl1, Tdrd1, Tdrkh, Tent5d, Tex101, Tex11, Tex12, Tex15, Tgm1, Tktl1, Tmed3, Tmem108, Tmem129,
Tmem144, Tmem18, Tmem92, Tnfaip2, Tnfrsf12a, Lcp1, Trim68, Trpa1, Tspan12, Tspan6, Ttc28, Ubash3b, Ube2ql1, Usp11, Usp26, Usp40, Vegfc, Vgll1, Vsnl1, Xaf1, Zbtb32, Zc3hav1, Zdhhc23, Zfyve16

Down-regulated or lower (151):
Efr3b, Fabp3, Sox12, Ccdc85a, Zdbf2, Adamts6, Myb, Fbxo30, Sall2, Fsd1l, Baiap2l1, Mtrr, Efna2, Gab1, Fam199x, Smarcad1, Zglp1, Tubb4a, Irs4, Efhd1, Ankrd6, Gng3, Dnmt3b, Fam81a, Slc46a3,
Plce1, Fabp7, Mir363, Kcnj3, Otx2, Smarca1, Etv2, Mog, Jakmip2, Pmel, Enpp2, Pim2, Spta1, Large2, Acsl4, Hirip3, Lpar4, Usp51, Mir127, Cfap52, Pnldc1, Rxrg, Eras, Zic5, Gstt2,
Ptch1, Mir300, Sfmbt2, Dppa4, Prph, Slc27a2, Nefl, Plk5, Awat2, Phlda2, Rprd1a, Mir19a, Zcchc3, Pcyt1b, Rab19, Rasgrp2, Calcr, Nup62cl, Aldoc, Hsd17b14, Mmp25, Snord61, Ap1s3, Pfkl, Vamp7,
Kcnj14, Rhpn2, Pla2g1b, Rragd, Oprk1, Gabra3, Pcsk1n, Pcgf6, Foxi3, Lrp2, Fgf5, Ttc23, Lix1, Mnd1, Mreg, Camkv, Chd9, Sfxn1, Mir433, Wnk3, Slc16a3, Aqp3, Mir668, Cdc14a, Mir539,
Aadat, Ptpa, Pcbd1, Slc1a3, Rps6ka6, Galk1, Snord1b, Krtap5-2, Smoc1, Adam23, Icosl, Mcf2, Trim2, Hsf2bp, Aoah, Ina, Jam2, Pax6, Gpr19, Dll1, Mir15b, Crisp1, Ark2c, Trbv1, Gpr75,
Ndrg2, Zic2, Nova1, Msi1, Etv1, Pten, Slc6a15, Prickle1, Dnmt3l, Upp1, Spon1, Mgme1, Nnat, Bnip3, Vrtn, Mir380, Klhl4, Tcf7l1, Cyyr1, Cenpw, Epha7, Pipox, Cer1, Mcts1, Frmd5,
Slc10a1
